# cholecalciferol mus musculus gpl6246 gse41184 chdir

Organism: Mus musculus
Source: Enrichr library Drug Perturbations from GEO 2014
Set type: genes differentially expressed after treatment with a drug or compound
Resource: http://www.ncbi.nlm.nih.gov/geo/

Up-regulated or higher (42):
A2m Acta2 Actg1 Anxa5 Aqp4 Atp5f1d Atxn10 Ccng1 Cd109 Cd59b Cdkn1a Chic2 Cnn3 Dhrs1 Dynlt1a Lbp Elobl Fth1 Gapdh Glycam1 Hspa8 Hspb6 Ifitm2 Igfbp7 Lgals1
Luzp2 Mal2 Msn Ndrg2 Nfe2l2 Nfia Nono Plekhb1 Plxdc2 Rab2a Rpl39 S100a10 Sparcl1 Taf9b Timp3 Tppp3 Tuba1a

Down-regulated or lower (23):
- Islr (immunoglobulin superfamily containing leucine-rich repeat)
- Pla2g5 (phospholipase A2, group V)
- Ptprj (protein tyrosine phosphatase receptor type J)
- Lratd1 (LRAT domain containing 1)
- Rny3 (RNA, Y3 small cytoplasmic (associated with Ro protein))
- Cybrd1 (cytochrome b reductase 1)
- Plppr5 (phospholipid phosphatase related 5)
- Grina (glutamate receptor, ionotropic, N-methyl D-aspartate-associated protein 1 (glutamate binding))
- Cyp24a1 (cytochrome P450, family 24, subfamily a, polypeptide 1)
- Slc43a3 (solute carrier family 43, member 3)
- Mir692-1 (microRNA 692-1)
- Mfsd2a (MFSD2 lysolipid transporter A, lysophospholipid)
- Rn18s (18S ribosomal RNA)
- Slc7a3 (solute carrier family 7 (cationic amino acid transporter, y+ system), member 3)
- Tmx3 (thioredoxin-related transmembrane protein 3)
- Igfbp5 (insulin-like growth factor binding protein 5)
- Bcan (brevican)
- Mat2a (methionine adenosyltransferase 2A)
- Prelp (proline arginine-rich end leucine-rich repeat)
- Atp2b1 (ATPase, Ca++ transporting, plasma membrane 1)
- Mif (macrophage migration inhibitory factor (glycosylation-inhibiting factor))
- Rn28s1 (28S ribosomal RNA)
- Rn7sk (RNA, 7SK, nuclear)

Study: GSE41184
